# THADA

Organism: Homo sapiens
Source: Harmonizome dataset LINCS L1000 CMAP CRISPR Knockout Consensus Signatures
Set type: gene perturbation
Association: gene-gene associations by differential expression of gene A following perturbation of gene B
Measurement: gene expression by L1000 assay

thyroid adenoma associated.  (NCBI Entrez Gene Database, 63892)

Increased expression (249):
GLOD4, PDGFC, TMEM158, ZDHHC6, MAGEA3, GNAS, CD40, C7, DPYD, RAD23B, AKR7A2, IARS2, ENO2, PCP4, CSRP3, CHI3L1, TFF1, PRDX2, RNASE6, DCXR, CDC42EP3, PRKACB, HPCAL1, EPHB2, KIF20A,
CDH3, AKR7A3, FBP1, INSIG1, GINS1, TMEM106B, CCDC47, OLFM4, GANAB, CCNA2, EXOSC4, BCHE, RNF130, CHST2, TRIP13, TMSB15A, LYZ, GARS1, SUCLG2, NUCKS1, BIRC5, ARNT2, H1-0, PDIA3, SEC23A,
MEIS2, SRSF1, CA9, SLC6A8, KIF15, NETO2, CPVL, CPE, HSD17B6, PRIM1, PBX1, IFRD2, SELL, MSL1, FOXM1, CXCL9, FANCI, TGM2, LMNB1, TMT1A, SAMSN1, NEK2, HLA-DPA1, NTS, HMGN1,
POLA2, PDE8B, PDLIM7, SFRP1, FOXF1, RNASEH2A, SLC2A4RG, HYOU1, DEK, KLRB1, OIP5, SRGN, DNAJA3, MRTFB, MSLN, SLC37A4, SLC7A7, TRMT5, PLEKHO1, CD69, PRKCB, POLE2, HADHA, TATDN2, DLGAP5,
CDC45, NIPSNAP2, TNC, FXYD6, HDHD5, NCAPH, PRPF8, PSRC1, CCNB2, B3GNT1, TMEM106C, LMO3, KIF14, SERPINA1, EMILIN1, MAP3K5, CDCA4, PCGF2, FAM120A, TCEAL2, ANKS1B, USP13, PRKCA, EPAS1, DET1,
USP1, ESPL1, TLN1, COQ2, UBP1, PLOD2, KIFC1, CXCL13, MAGEA12, SRP9, CAPZB, GSTA1, PITPNC1, MMP12, PFKL, TIA1, PRPF19, IL7R, SLCO1B3, ACP3, AKAP11, RHOBTB3, ARHGAP6, RANBP1, NUP85,
PLA2G4A, PRELID3B, SUSD4, KCNK3, ARL4A, DNPH1, FBXO5, SMC1A, H1-10, RAD23A, HIRA, CDCA3, NCAM1, DEPDC1, WT1, HAUS4, PDZRN3, ACOX2, ISOC1, MOXD1, TK1, ABHD10, LOX, PAFAH1B1, ANP32A,
CDC7, IKZF1, ELOVL6, PPP3CB, PLAT, SCG5, MAT2B, PDE4B, FASN, FLOT2, IQGAP2, ECHDC2, HMMR, NCKIPSD, DUT, HMBS, NELL2, BRCA1, MTHFD1, TAF15, GTSE1, TCF21, MTMR11, SMTN, NR2F1,
CDKN2C, CDC42, GPD1L, HGSNAT, EPHX2, PRR15L, HMG20B, ARL6IP1, ASF1B, ALDH1A2, DHFR, SLC25A15, UNG, ETV1, NRGN, FBXO21, PRC1, NCAPD2, ACO1, TAL1, PRKAR1A, SPC25, BCL11A, ROR2, TACC3,
CCNE2, BCAS3, KANK2, ERI2, SORT1, KYAT3, SLIT2, RAP1A, PCYOX1L, DEFA5, TENT4A, SMC2, ACTL6A, NES, DEFA4, ACAT2, SRRM2, NUP37, GET1, LSS, RCN2, AGPAT5, EXOSC8, DCK

Decreased expression (249):
PTK2, TUBB2A, CRYAB, GAPDH, KRT14, HSPA1A, ATF3, IFI27, HSPB8, FABP4, APOD, SERPINB2, SLPI, UCHL1, PERP, PLAAT3, H2AC6, TUFT1, SCGB2A2, KRT23, S100A7, S100A8, KLK11, CX3CR1, CLEC3B,
SYNE3, SCGB2A1, KRT17, CCN2, MFAP5, IFI6, SCGB1D2, PIP, MBL2, RAB11FIP1, TGFA, EMP1, FABP5, ISG15, GPRC5A, C3, FBLN2, YBX3, GADD45A, SAT1, ADM, MYOF, TM4SF1, NEU1, ANXA2P2,
ANXA1, PLS3, CRCT1, BIN1, HMOX1, BTG1, AKR1C1, HSPA6, PTHLH, DEFB1, TPPP3, CYB5A, S100A9, CXCL5, PELI1, NRIP3, IFIT3, ISG20, AKR1C2, MTCL1, CDKN1A, SPRR1B, CASP2, ADGRG2, FNDC3B,
TFPI2, PTP4A3, KLK10, SYNGR3, UPK1B, NAMPT, H2BC5, SPATS2L, KRT6A, KHDRBS3, AMOTL2, IGFBP6, HSPA2, CXCL8, AKR1B10, TUBB2B, OLFML2A, TXN, SPRR2B, AKR1C3, FN1, TRIP6, CLU, DAPK1, ACTA1,
CXCL14, PDGFRL, AQP3, TRIM22, LHFPL6, DKK1, CSTA, BAMBI, PKP2, NPY1R, TSPAN8, HLA-B, IFITM1, RND3, S100A10, MYBPC1, ZBED2, TIPARP, PLAAT4, IFIT1, MKNK2, ADA, BIK, CALCA, KLF4,
KRT15, ECM2, ABCA8, ELF3, MYO6, CLTB, SPRR1A, MX1, LAMA2, SERPINB1, BMP2, GABRP, TJP2, CA2, ADIPOQ, ZNF195, PDGFD, CASP10, DCLK1, GSTP1, SPINK1, NOTCH2NLA, TRIM29, CYP26B1, ALDH1A1,
SYT1, KRT5, SAMD9, IFI44L, PXDC1, SUPV3L1, SOX9, IRF7, RABAC1, TNFSF10, COL5A2, NPIPB3, FEM1C, CYBA, THBS4, TNFAIP6, C1S, BPGM, GABARAPL1, TAC1, AZGP1, EFHD1, COL14A1, CFH, GLDC,
MAP1A, CD248, UPP1, DNAJC2, PMAIP1, RCBTB2, CYB5R1, KRT16, FRMD4B, COL1A1, UBE2L6, KLK5, AKR1B1, POPDC3, SWAP70, KLF5, COX7A1, CCN3, DNAJB1, SULT1C2, PROM1, CLEC2B, CTSD, NRBF2, NID2,
EIF3F, E2F2, PLK2, BTG2, EGR1, JAG1, MFAP3L, OLFML2B, RRAGD, KLF6, IRAG2, IER5, CAV1, GAL, RAB9A, THBS2, SLC2A6, ANK2, TTC39A, SCEL, GPX3, GAREM1, LBH, GAS6, CILP,
NFKBIA, LGALS3, CST1, RCAN2, AGTPBP1, EPS8L2, GRN, TMEM140, PLIN1, TNNC1, IL6R, FOXC1, JMJD1C, CP, ITIH5, ASPA, TBC1D8, MAP1LC3B, SPAG1, MYO1B, PPP1R15A, ADAMTS5, SLC7A11, OSR2

Link: https://ncbi.nlm.nih.gov/gene/63892
